Organism: Homo sapiens
Source: Enrichr library RummaGEO DrugPerturbations 2025
Set type: genes differentially expressed after treatment with a drug or compound
Resource: https://rummageo.com/

Up-regulated or higher (887):
ARAP2, ARMC8, MUC3B, EXPH5, ZNF146, FAM174B, SLC17A5, AKR1E2, APOE, MDFI, NGRN, MOCOS, ZXDB, MTMR9, PCDHGA5, GPKOW, CHGA, RMC1, NAP1L2, SLC29A1, DDAH1, HAUS2, NOCT, CTBP2, ACBD3,
FOXB1, PPP2R5E, TUBE1, PLAU, KCNK15, CFAP73, AIDA, PIP4P1, RIOK1, F2RL1, MOSPD1, STK32C, ENOSF1, RBFA, SAV1, CDIN1, FBXO2, DNAJA4, HOXA1, DHX32, F11R, BCL10, MAPK13, BOK, MAFF,
GATA2, TMEM185B, ECD, SPSB1, GRPEL2, PLBD1, ESRP2, ZNF805, PABPC1, TNFRSF10D, ZFP36, TBP, CWC27, DEDD2, TES, PTGER1, TSPYL2, UPF3B, DKC1, DUSP12, PSMD11, ZC2HC1C, OVOL1, MAP7, KLF14,
USP2, MISO1, CHUK, NLRP14, ULK2, GADD45G, EDN1, NAA50, ZFAND2A, TBC1D12, NTSR1, NSUN5, C3orf52, KRR1, JMJD6, SUPT7L, MDM2, NUMB, UBE2J1, POC5, POLR1E, ACVR1, HSPBAP1, SRP54, SLC16A14,
NOP58, SOWAHB, CHDH, KRT18, DDIT3, ZBED5, TSSC4, CORO6, EPB41L4B, TCP11L1, RTKN2, UPK1B, GALM, ATF7IP2, CLDN1, COTL1, HMGA1, IMMT, PSMC4, CLASP1, HERPUD1, EEIG1, GTPBP4, SLC38A1, KHDRBS3,
LIMS2, PLTP, TCF7L1, C1orf226, SFTPA2, HTR1B, FAM135A, WT1, TCP1, NALF2, LRRFIP2, ATP1B1, ZC3H15, LRRC1, HBEGF, THBD, PSMD8, MALL, GPRC5A, ELOVL2, CD164, TOR4A, PDIA5, MICB, PRKAB1,
HAPSTR1, ZFAND4, CACUL1, CPEB3, HOXB9, WDR26, B3GNT7, UPP1, APOOL, RIPK2, RAB3D, GCFC2, DUSP6, EBF3, LGALS7B, NIPAL2, LGALS8, MARK3, TMPRSS2, TBC1D30, TMT1B, MPV17L, CD55, ZFYVE28, QKI,
TRIM59, SLC6A8, RNF115, DDX43, SPINT1, EHD4, TENT5B, ZNF571, UBC, RAB7A, LDLRAD3, FYRD1, VASP, JUP, TM9SF3, MBOAT1, ZNF585A, CXCL8, RELA, SNX10, KMT5A, EPS8L2, CHMP4C, TMEM156, VSIG2,
DACT2, PRXL2A, MAPK8, VAX1, PPP2R2C, PRSS22, CKB, KLF10, TCF24, TSC22D2, HINT3, NOC3L, FHL2, HMGA2, ZNF385D, ANP32E, CCNY, ZBTB10, ZNF365, ZNF518B, IRS2, SLC25A21, KLC3, GLDC, SGTB,
ARL13B, LMCD1, HABP4, CSNK1A1, CAV2, AFTPH, ORC3, GMNN, LRIF1, ASRGL1, SLC35F2, STX11, LCLAT1, EXO5, SLC25A2, RCAN1, VTI1A, RHBDD1, SAP30BP, QNG1, CLVS2, KCMF1, RPP25, SNX9, E2F6,
TNFRSF10A, WEE1, C1orf115, IFRD1, DCUN1D3, TIMM50, TBC1D15, CYP26C1, RNF19B, ZNF567, ZNF546, GJB2, ARL4A, TPD52, FERMT2, ZNF736, EIF2S1, AGO3, SENP5, RAB6A, CCDC120, DNAJC9, CCNJ, SIRT2, ANKRD42,
HAS2, ZNF875, DOLPP1, RNF10, PGAM5, ERICH5, CSGALNACT2, MTHFD2, PPM1B, FBL, RAB3IP, GPATCH2, PRAME, UBE2M, POLR3C, TMEM39A, CYSTM1, CLPTM1L, PLEKHF2, CA8, ZNF277, ARMC3, DDAH2, RNF144B, HUS1,
GTF2H1, SLC30A1, HSPA1B, C12orf56, PGM3, PMAIP1, BARX1, ZNF558, STK26, ANXA7, KCTD5, MSL2, TGIF1, ASIC2, STX7, ZNF84, PTPN6, MEF2C, ZDHHC21, LOC102724023, MRPS5, CRABP2, ODF2L, SIRT1, GNL2,
CCIN, KLF4, IMPA1, HERC4, RYR1, HOMER2, PGAP2, KCNH4, GOLT1A, BNIP1, PRKAA2, CYB5R1, ZNF391, FAF1, SMOX, PCGF6, OXCT2, FUOM, PREB, C10orf88, PDLIM4, LGALS12, IL11, CCNK, CXADR,
ZCCHC7, KCNK6, KPNA5, RIOK3, ARMCX3, MAP3K15, TUBB2B, NR2C1, SEMA4B, KLF6, TRIB3, ATAD1, RBM11, DLK2, CEBPG, ODR4, TRIP4, C1GALT1, RIBC2, GADD45B, PRG2, KLHL14, SCNN1B, EPDR1, GP6,
OTUD5, HYLS1, CABYR, MB21D2, MAP2K1, RRAGD, UBA2, ANGPTL4, ERO1A, ZNF568, CLTB, HHEX, SENP6, INO80B, IRAK2, PHF1, PPP3CA, ZW10, PLEK2, CEP57L1, SQOR, GDI1, PAF1, EIF4G2, ZNF677,
COL9A3, HTR1D, SEPTIN10, ZNF583, RIMKLA, CCL5, EZR, UIMC1, IQCB1, PLEKHG2, NOTUM, BAIAP2L1, HEYL, INPP5A, FSD1L, RND3, CRY1, GAD1, VWA1, TSPAN13, NT5E, MYC, MAPRE3, SPRED2, CDR2,
SKIL, NCKAP1, ZDHHC6, OPRD1, MYOZ3, PRKCZ, ATF3, BUD23, HMOX1, GPHN, ASAH2B, RBP4, NME5, ABI1, BMERB1, MED29, NFE2L3, YBX2, LSM14A, B3GALNT1, RNF146, MFGE8, DCTN4, ENPP1, BEGAIN,
ZNF579, SOWAHC, LARP6, FBXO17, CTPS1, VAMP7, SMAP1, CSNK1G3, GABBR2, ULBP1, IFNL3, MFAP2, SOD2, CD40, SLC35F6, PCOLCE2, SPAG1, CCDC74A, TACC2, DUSP15, TRIM6-TRIM34, MMACHC, PLS1, PDLIM1, HOXB5,
SPRY2, ENOPH1, ENPP4, HSPA1L, TEX10, VEGFA, KIAA0319, PTPN20, MEX3C, PDRG1, WLS, CCSER2, PCDHB16, CTSV, ISL1, ANKRD18B, BHLHE41, LRRC37B, NUS1, RHCG, TRIP13, DNAJC17, IKZF5, FBXO27, KLHL4,
ATG5, KRT8, PPP1R36, ARMCX1, SERPINE1, SDR16C5, ADM2, DTNB, C6orf132, OGFRL1, NETO2, NUP62CL, RNF38, GOLGA7B, FOXL1, NAA30, PGF, CDCP1, KPNA4, SPATS2L, ZNF235, SMAD2, L3MBTL4, MICA, FAM219A,
ETV5, ZCCHC8, PLEKHA1, RBM3, ZNF222, FOXQ1, FAHD2B, ZNF569, FAR2, EML2, PRDM8, HOXB3, ZNF780B, BAG3, STK17A, TTLL7, DNAJB6, OCLN, KCNK5, TMEM51, CDK8, CCDC6, DRAP1, HSPA5, HES2,
GADD45A, ZFP36L2, IER3, HSF2, SCML2, MSL3B, SLC19A2, SOX21, STXBP2, CYP1B1, CREB3L4, GIPC3, SH3BGRL2, TSPYL5, ARHGEF16, RNF34, P2RY1, SPIRE1, USP3, HNRNPL, SLC9A7, ZNF329, REEP3, MXD1, PDGFB,
POLR3G, CENPVL3, PITPNC1, EIF5, FOXC2, ZNF214, PPP2R2D, PDE10A, AIRIM, BTBD10, CBLL1, TESK1, CDKN2C, USP48, RELB, PBX3, BHLHE40, CCNYL1, PPARG, ZNF829, ZNHIT6, ARAF, KLHL5, SEMA3E, TRPC4,
SERAC1, BIRC2, REPS1, CYB5R2, DDX19B, IGF2BP1, TSPAN15, AREG, NARS1, PA2G4, ATP6V0D2, MARVELD2, TIAL1, FUT4, PROS1, OLFM2, MYADM, OSTM1, HS3ST6, NPAS2, AAGAB, STX1A, MYG1, LCORL, FAM222B,
TFF3, ASB2, SRP68, RNF138, PRKAG2, SKA1, ETS2, MTHFD1L, RRAGC, HAUS3, RMND5B, NRIP3, KCNG3, C6orf89, FAM241A, DDX50, CEP55, RAB33B, SNRPN, ZNF780A, HERPUD2, IFNL2, ZNF239, EXOC8, ADPRH,
INO80D, ZNF114, BMP6, DNAJB9, RNF128, CD68, PARP8, RANBP9, MTO1, GARS1, DRC10, DDIAS, GALC, KLF11, WWTR1, HSPA4L, CDV3, ZNF195, FAM241B, LSR, ERRFI1, UBQLN1, HAPLN3, RHPN2, COCH,
VRK2, STRBP, PXDC1, RASGRP3, EGR4, GDA, IFIT2, NCAPG, OASL, CHAC1, SHTN1, EGFLAM, ATG4A, CDKL2, GNPNAT1, C2CD4B, GCNT4, GJB3, ZNF354A, EOLA2, GRB10, TRAPPC6B, ZBTB2, YIPF6, DYNC1LI1,
EPS8L1, UBL3, IL18, CCDC91, MMP1, NEBL, PPY, ZNF215, IER2, TMC7, CCDC68, LZTS1, DMKN, SMPD2, OSBPL10, FBXO6, RNF121, ESRP1, RABGEF1, REXO2, RAB10, GSPT1, CREB5, PAWR, CHORDC1,
NIT1, UBASH3B, SNX24, B3GNT5, OSGIN2, POLR2D, CCDC122, CD70, RORA, ZNF256, ZNF585B, CPM, TM4SF1, CGREF1, MCTP1, MATCAP2, PDE6B, TBX19, MYEOV, TAF1B, DYRK1B, RNF182, ZNF595, KCNQ4, APTX,
EREG, OPTN, CARS1, WASF1, IFIT3, CALCOCO2, CIPC, PTHLH, SLC15A4, AGFG1, CDPF1, DSCAML1, GAB3, BIRC7, SPRED1, BLZF1, FGF11, UBE2D4, NFIA, SCO2, SOX17, HSPA2, CLDN4, CCDC174, EMB,
SLCO4A1, RAB21, CCN2, DNAJC1, ZNF461, SLC60A2, HERC5, ECEL1, TIMM23B, MUC16, LIPG, COLEC11, FLVCR2, RDH13, TFR2, SESN2, FRMD5, SLC20A1, GABARAPL1, ZNF433, KIF20B, TAPT1, DUSP5, LARP1B, PPFIBP2,
ABRAXAS2, ERICH6, PDE3B, ZNF10, ENTREP1, DNAJA1, PRSS16, DNAJC2, TBX18, EOMES, PALD1, PCK2, ZNF383, SNW1, TUBB6, AKIRIN1, TBC1D25, ASNS, CCL3, GATA4, HSPA1A, CYP20A1, ANKRD33, RAD23B, MAP1LC3B,
MAP10, LRRC8B, EPHB1, LRRC57, DIO3, NGEF, CEP43, ATOSB, HOXB6, HSD17B12, INTS13, TMEM26, TSR2, MELK, ZMYM5, STK33, FXR1, NFKBIB, COQ10B, UBE2R2, AKAP12, UAP1, ZDHHC18, RNF32, TC2N,
ZUP1, DLGAP3, DKK1, LMO1, LYSMD4, FZD9, MYEF2, RASSF3, LIPH, NFKBIL1, ARL4C, TRPV2, APBB1IP, SUPV3L1, MSRB3, SIAH2, GDF15, SGPL1, SARS2, SLC41A2, KRT19, ICAM1, PWWP2B, ECHDC3, YARS1,
SPRY4, SEC63, TTC27, PNMA6A, H3-7, ERO1B, TYW5, ZPR1, NCK2, MID2, SPDL1, SYP

Down-regulated or lower (1039):
ABTB1 ACAD10 ACADSB ACBD7 ACKR3 ACOT8 ACSF2 ACSL5 ACSM5 ACSS2 ACTMAP ACVRL1 ADAM12 ADAM22 ADAMTS1 ADAMTS12 ADAMTS19 ADAMTS5 ADAMTS9 ADCY1 ADGRG2 ADH1C ADRA1D ADSS1 AHR
AK4 AK5 AKAP6 AKR1B1 AKR1B10 AKR1B15 AKR1C1 AKR1C4 ALAD ALDH2 ALDH3A1 ALDH3A2 ALDH3B1 ALDH5A1 ALDH6A1 ALPK1 ALX4 AMOT AMPH ANGPT1 ANGPTL2 ANK3 ANKRD29 ANKRD9 ANXA6
ANXA8L1 AP1S1 AP3B2 APLN APOBEC3B APOBEC3C APOBEC3D APOBEC3G APOL3 APOLD1 ARAP3 AREG ARHGAP18 ARHGAP28 ARHGAP9 ARHGEF25 ARHGEF37 ARID5B ARMC9 ARMCX2 ARPIN-AP3S2 ARSD ARSL ASAH1 ASF1B
ASIC1 ATOH8 ATP6V0D1 AXIN2 B3GAT3 B3GNT9 B4GAT1 BACE1 BACE2 BAMBI BATF2 BCAM BCAT1 BCKDHB BDH1 BDNF BECN1 BEND5 BFSP1 BICC1 BIN3 BIVM BMF BMP1 BMP4
BMP7 BRCC3 BRD3OS BST2 BTBD2 BTBD8 BTN3A1 BTN3A2 BTN3A3 C14orf132 C1orf21 C1QTNF6 C1R C1RL C1S C2orf72 C3 C3orf18 C5 C8orf48 CA12 CACNA1E CACNB3 CADM1 CADPS2
CALD1 CAMK4 CARMIL1 CARS2 CASP1 CASP2 CBLN2 CBX2 CBX8 CC2D2A CCDC102B CCDC188 CCDC25 CCDC28B CCDC3 CCDC33 CCDC51 CCDC69 CCDC77 CCDC80 CCN4 CCND3 CCR1 CD101 CD1D
CD200 CD33 CDC42EP3 CDC7 CDH11 CDH13 CDH6 CDK14 CDK15 CDK18 CDKN2B CDO1 CDON CENPP CEP41 CERCAM CERS1 CFDP1 CFH CHMP7 CHPF CHST8 CILK1 CIRBP CIRSR
CKAP4 CLCN4 CLEC11A CLEC3B CLMP CMBL CMTM3 CNN2 CNN3 CNPY4 CNRIP1 CNTLN CNTNAP3 COG7 COG8 COL12A1 COL1A2 COL4A1 COL6A3 COL8A1 COLEC10 COLEC12 COPG2 COPZ2 COQ9
CORO2A CP CPOX CPPED1 CPQ CPT1C CREB3L1 CREG1 CRISPLD1 CRLF1 CRMP1 CROT CRTAP CTDSPL CTSF CTSH CTSO CXCL12 CXCL16 CXorf38 CXXC5 CYB561 CYB561A3 CYB561D1 CYB5A
CYB5D2 CYB5R5 CYBRD1 CYGB CYP27A1 CYP2U1 CYP4F11 CYP4V2 CYTL1 DAAM2 DAB2 DACT3 DCAKD DCBLD2 DDO DDR2 DDX17 DDX5 DEFB1 DFFB DGKA DGKG DGKI DGLUCY DHFR
DIO2 DIPK1A DIXDC1 DKK3 DLC1 DLX1 DNAJC22 DNAL4 DOCK11 DOK4 DPYD DPYSL3 DPYSL4 DRAM1 DRD2 DSCC1 DSE DSEL DTX4 DUS2 DUSP4 EBF1 EBF4 ECM1 EDIL3
EDNRA EEF2K EFCAB6 EFCC1 EFEMP2 EFNB1 EFS EGLN3 EHD2 EHMT2 ELL2 ELOVL6 ELSPBP1 EMP2 ENDOV ENG EPB41L1 EPHA4 EPHX1 EPSTI1 ERAP2 ERCC3 ERLIN2 ETFB EVA1A
EVC2 EXOC1L EXT1 EYA1 EYA4 F2RL2 F3 FAIM2 FAM111A FAM114A1 FAM117A FAM117B FAM120C FAM13A FAM20C FAM47E-STBD1 FASTK FAXDC2 FBLIM1 FBLN7 FBN1 FBXL17 FBXL7 FBXO32 FCGR2A
FDFT1 FEN1 FER1L6 FERMT1 FGF14 FHOD1 FKBP7 FKBP9 FLII FLOT1 FLOT2 FLRT2 FLT3LG FN1 FOLR2 FOXA1 FOXF1 FOXP1 FPR1 FPR3 FRMD4B FST FSTL1 FUZ FZD1
FZD2 FZD7 GABRA3 GABRB3 GALK1 GALNT9 GAMT GANC GAS6 GATA6 GATAD1 GATB GATD3 GBP1 GBP2 GCAT GDF11 GDPD5 GFPT2 GFRA1 GGT5 GIMAP2 GINS1 GINS2 GJA5
GKN1 GLB1 GLB1L GLI3 GLIPR2 GLRB GLT8D2 GM2A GMDS GMFG GMPR GNAI1 GNAL GNAZ GNG4 GPNMB GPR15 GPR156 GPR161 GPRC5B GPSM3 GPX8 GRAMD2B GREB1 GSDMD
GSDME GSR GSTM2 GXYLT2 GYPC GYS1 H1-2 H3C7 HAGHL HCAR2 HDAC5 HEATR3 HECW1 HEPHL1 HERC3 HERC6 HEXIM2 HFE HGSNAT HHAT HHIPL2 HIBADH HJURP HLA-B HLA-DMA
HLA-DMB HLA-DRB3 HLA-DRB4 HLA-DRB5 HMG20B HMGCS1 HNMT HOXA13 HOXD10 HOXD13 HPSE HR HRCT1 HS3ST3A1 HSD11B1L HSD17B2 HSD3B7 HYAL3 ICAM3 IDH2 IFI16 IFI44 IFI44L IFT70A IGFBP3
IGFBP4 IGFBP5 IGFBP6 IGSF10 IKBKE IL17RE IL1RAP IL2RB IL34 IL7 IL7R INKA2 INSIG1 INSYN2A IQGAP2 IRF2 IRX1 IRX2 ITFG1 ITGA4 ITGAX ITGB8 ITGBL1 ITM2C JPH2
KANK1 KAT14 KCNB1 KCNE4 KCNS3 KCTD12 KCTD4 KIAA0930 KIF20A KIT KLF12 KLF9 KLHDC3 KLHL22 KREMEN1 KRIT1 KRT81 KYAT1 KYNU L3MBTL3 LANCL1 LAPTM5 LARGE1 LAYN LDB2
LEF1 LGALS3BP LHX8 LIMCH1 LMNB1 LOX LOXL1 LOXL3 LPAR1 LPXN LRATD1 LRRN2 LTBR LTK LY6E LYPD1 LYPD6B LZTS2 MACROH2A1 MAF MAFB MAGEC2 MAGED1 MAGED4 MAML2
MAN1C1 MAP2K6 MAPRE2 MARCHF9 MARCKS MARVELD1 MAT2A MATN2 MCM3 MCOLN2 MECOM MEGF9 MEIS1 MEIS3 MEX3A MGST1 MIEF2 MIMS2 MLC1 MLKL MMD MMP12 MMP19 MMP2 MMUT
MOCS1 MOV10L1 MPP2 MPP3 MPPED2 MPST MRAS MSI2 MTAP MTHFSD MTUS1 MXD4 MYD88 MYLIP MYLK MYLK4 MYPOP NAAA NAGLU NASP NAT14 NDRG1 NDRG3 NEIL3 NEO1
NEURL1B NFE2L2 NINJ1 NKD1 NKX2-1 NKX2-2 NKX3-1 NKX6-1 NLGN2 NLRP1 NMT2 NNMT NOL3 NONO NPAS3 NPPC NPRL2 NPTX1 NQO1 NR1H3 NR2F1 NRCAM NREP NRGN NRN1
NRP1 NRSN2 NTHL1 NUDT6 NXPH4 NYAP2 OAF OAS2 OBSL1 OLFM1 OLFML2B OPCML OPN3 OR2I1 ORM1 OSR1 OTULINL OXLD1 P2RX7 P3H1 P3H3 P3H4 PADI3 PALLD PALM
PAMR1 PAN3 PAPSS1 PAPSS2 PAQR8 PARD6G PARP9 PARVA PAX3 PAX9 PBXIP1 PCBP3 PCCA PCDH18 PCDHB13 PCDHB14 PCDHB16 PCDHB9 PCDHGA9 PCDHGC3 PCGF3 PCOLCE PCSK2 PCYOX1 PCYOX1L
PCYT1B PDE4B PDE4DIP PDE5A PDGFD PDGFRB PDGFRL PDK2 PDK3 PDLIM2 PDZRN3 PEG10 PELI2 PFKFB4 PFKM PGM1 PGM2 PHETA2 PHGDH PIGU PIK3C2B PIMREG PINK1 PIP4K2B PITPNA
PJA1 PLA2G4C PLAAT4 PLCB4 PLCD1 PLCD4 PLEKHA4 PLEKHA5 PLK1 PLK2 PLPP4 PLPP6 PLPP7 PLPPR2 PLSCR4 PM20D1 PML PMP22 PNKD POGLUT2 POLR3H POMGNT2 PPM1M PPP2R2B PPP3CA
PRADC1 PRDX2 PRICKLE1 PRICKLE2 PRKAR2B PRKCA PRKD2 PRMT7 PROC PRR16 PRR5L PRRT3 PRXL2B PSMB10 PSMB8 PSMB9 PSME3IP1 PSRC1 PTGFR PTGFRN PTGR1 PTPN18 PTPRG PTPRN2 PTPRU
PXK PXMP2 PXMP4 PXYLP1 PYCR3 PYROXD2 R3HCC1 RAB13 RAB27A RAB36 RAB40B RAB7B RABL2B RAC2 RARB RARG RARRES1 RARRES2 RASL11A RASSF2 RASSF3 RASSF4 RBM47 RBMS2 RBMS3
RCBTB1 RCN3 RCOR2 RDH10 REEP4 REEP6 RFTN1 RGS14 RGS2 RHBDL1 RHBDL3 RHOBTB1 RHOBTB2 RILPL2 RIN2 RNASEL RNASET2 RNF122 RNF138 RNF145 RNF150 RNF152 RNF170 RNF24 ROM1
RPGRIP1L RPN2 RTP4 RUNX2 S1PR3 S1PR5 SAMD9 SAMD9L SCAND1 SCARA3 SCD5 SCFD2 SCG2 SCML1 SCRN2 SCRN3 SDHA SECTM1 SEL1L3 SELENBP1 SEMA3A SEPTIN3 SEPTIN5 SEPTIN6 SEPTIN8
SERINC2 SERPINE2 SERPINH1 SETDB2 SETMAR SFXN1 SH2D4A SH3BP1 SH3TC2 SHISAL1 SHMT1 SIRPA SIX1 SLC12A8 SLC16A2 SLC16A6 SLC16A7 SLC16A9 SLC1A3 SLC22A17 SLC22A5 SLC25A23 SLC25A37 SLC29A4 SLC2A10
SLC2A3 SLC30A3 SLC35B2 SLC38A3 SLC39A8 SLC43A1 SLC43A3 SLC44A1 SLC46A1 SLC7A2 SLC9A9 SLCO2B1 SLFN5 SLIT2 SMAD9 SMARCA2 SMARCD2 SMARCD3 SMIM10 SMOX SMPD1 SNAI2 SNAP25 SNAP29 SNCAIP
SNN SNX18 SNX21 SOAT2 SORBS3 SORD SORT1 SOST SOWAHD SOX5 SP100 SP9 SPANXA2 SPANXD SPARC SPATC1L SPON2 SPTA1 SPTLC3 SRD5A1 SRPX SSBP2 SSBP3 SSTR2 ST3GAL1
ST8SIA1 STAP2 STC1 STING1 STMN3 STON1 STRA6 STRADA STX10 STXBP4 SUFU SULF2 SULT1A1 SUOX SV2A SYNDIG1 TAPBPL TBC1D2 TBX3 TBX5 TBXAS1 TCAF1 TCF19 TCF7 TCF7L2
TCN2 TEAD2 TENM3 TENT5A TFAP2C TFDP1 TGFBI TGIF2 THBS1 THEM6 THRA THY1 TIGD1 TIGD2 TIMP2 TIMP3 TIMP4 TIPE1 TK2 TKT TLCD4 TLE4 TLR4 TMCO4 TMEM107
TMEM109 TMEM121 TMEM132B TMEM168 TMEM170B TMEM229B TMEM37 TMEM38A TMEM52B TMEM80 TMEM8B TMEM9 TMOD2 TMPRSS4 TMT1A TNFRSF11B TNFRSF19 TNS2 TP53I11 TP53INP2 TPM1 TPM4 TPST2 TRABD2A TRDN
TRHDE TRIB2 TRIM16 TRIM22 TRIM38 TRIM4 TRIM62 TRIP6 TRMU TRO TRPA1 TSC22D1 TSKU TSPAN32 TSPAN7 TSPYL4 TSTD1 TTC38 TTLL11 TTYH2 TUB TUBA4A TUBB TWIST1 TWIST2
TXNIP TXNRD2 TYRP1 UBA7 UBE2G2 UBE2L6 UCHL1 UGT1A6 UGT1A9 UROD USB1 USF1 USP18 USP46 USP9Y UST UTS2B UTY UXT VAMP5 VASH2 VASN VAT1L VAX2 VCAM1
VIT WBP1 WDR37 WNT5A WWOX XXYLT1 XYLT2 YPEL3 ZBTB12 ZCCHC24 ZEB2 ZFP3 ZFY ZKSCAN7 ZMYM3 ZNF132 ZNF224 ZNF248 ZNF251 ZNF300 ZNF358 ZNF362 ZNF395 ZNF425 ZNF470-DT
ZNF480 ZNF502 ZNF512 ZNF528 ZNF549 ZNF580 ZNF616 ZNF618 ZNF703 ZNF730 ZNF792 ZNF862 ZNF880 ZSCAN18

Gene set: GSE142210 3 V 10 PANOBINOSTAT HUMAN
Study: GSE142210
